CPC006 LOVO 6H-importazole-60.0
Homo sapiens, Enrichr library LINCS L1000 Chem Pert

Set type: genes differentially expressed after treatment with a drug or compound
Resource: https://clue.io/

Up-regulated or higher (115):
ABCA5, ADH5, AOX1, AP1M2, AP2S1, AQP4, ARHGAP33, ARHGAP35, ARID5B, ARL6IP1, ASB4, ATP2B3, ATXN2L, AURKA, BAP1, BATF, BCL7A, BCLAF1, BLNK, BLOC1S1, C11orf71, C5, CACNA1I, CALM1, CALM3,
CARMIL1, CBLL1, CCDC59, CCDC91, CCHCR1, CCL25, CDC40, CDK10, CDV3, CEP72, CHRNA3, CLDN7, CLN8, CNOT8, COLGALT2, COPZ2, CREB3L1, DEPTOR, DICER1, DNAAF2, ECEL1, EIF5A, EN1, FBXL12, FGF5,
FN1, GLP2R, GLRX, GRB10, GUF1, HCG4B, HEBP1, HERC6, HESX1, HNF4G, HOMER3, HSP90B1, HSPH1, ID3, ID4, IFI44L, IGHM, IL21R, IL22RA1, ITGB4, JPT2, KCNMA1, KIF18B, MELK, MOG,
NOS3, NPRL3, NR0B1, NR0B2, NRG1, NXT1, P2RY13, P2RY14, PACSIN3, PHKB, PLEKHH3, POLG2, POLR1HASP, PRCP, RADX, RAP1GAP, SH3BP5, SKP1, SNX6, SPAG7, TCERG1, TRIM13, UBE2C, UBQLN2, UTP14A,
VWA7, WWOX, ZNF287, ZNF329, ZNF821, ZNF839, ZNF84, ZNF862, ZNF91, ZNF93, ZNHIT1, ZNRF4, ZP2, ZRSR2, ZSCAN16

Down-regulated or lower (56):
- ABCB8 (ATP binding cassette subfamily B member 8)
- ACAP1 (ArfGAP with coiled-coil, ankyrin repeat and PH domains 1)
- ADAM28 (ADAM metallopeptidase domain 28)
- ADM (adrenomedullin)
- AHSP (alpha hemoglobin stabilizing protein)
- ALOX5 (arachidonate 5-lipoxygenase)
- AMDHD2 (amidohydrolase domain containing 2)
- AOAH (acyloxyacyl hydrolase)
- APOF (apolipoprotein F)
- ARHGEF15 (Rho guanine nucleotide exchange factor 15)
- ASF1A (anti-silencing function 1A histone chaperone)
- ASIC2 (acid sensing ion channel subunit 2)
- ATP5MJ (ATP synthase membrane subunit j)
- BABAM2 (BRISC and BRCA1 A complex member 2)
- CALML4 (calmodulin like 4)
- CD300A (CD300a molecule)
- CDK17 (cyclin dependent kinase 17)
- CLN5 (CLN5 lysosomal BMP synthase)
- COG7 (component of oligomeric golgi complex 7)
- CUL3 (cullin 3)
- CYP3A4 (cytochrome P450 family 3 subfamily A member 4)
- DDX27 (DEAD-box helicase 27)
- EBP (EBP cholestenol delta-isomerase)
- EGFR (epidermal growth factor receptor)
- EML3 (EMAP like 3)
- FCER2 (Fc epsilon receptor II)
- FERMT1 (FERM domain containing kindlin 1)
- FH (fumarate hydratase)
- FOXD2 (forkhead box D2)
- GABRP (gamma-aminobutyric acid type A receptor subunit pi)
- GAP43 (growth associated protein 43)
- GATA3 (GATA binding protein 3)
- GFI1B (growth factor independent 1B transcriptional repressor)
- GPER1 (G protein-coupled estrogen receptor 1)
- GTF2IRD1 (GTF2I repeat domain containing 1)
- GTF3A (general transcription factor IIIA)
- GYG2 (glycogenin 2)
- HMBS (hydroxymethylbilane synthase)
- HMG20B (high mobility group 20B)
- HOXA2 (homeobox A2)
- IGHM (immunoglobulin heavy constant mu)
- IREB2 (iron responsive element binding protein 2)
- KAT6A (lysine acetyltransferase 6A)
- LYRM9 (LYR motif containing 9)
- NGRN (neugrin, neurite outgrowth associated)
- NIT1 (nitrilase 1)
- PPIB (peptidylprolyl isomerase B)
- PPIL2 (peptidylprolyl isomerase like 2)
- PSIP1 (PC4 and SRSF1 interacting protein 1)
- PTPN13 (protein tyrosine phosphatase non-receptor type 13)
- SESN1 (sestrin 1)
- SMNDC1 (survival motor neuron domain containing 1)
- TBP (TATA-box binding protein)
- TFDP1 (transcription factor Dp-1)
- TMEM131L (transmembrane 131 like)
- VAV3 (vav guanine nucleotide exchange factor 3)
